# CPC007 A549 6H-BRD-K99475920-10.0

Organism: Homo sapiens
Source: Enrichr library LINCS L1000 Chem Pert
Set type: genes differentially expressed after treatment with a drug or compound
Resource: https://clue.io/

Up-regulated or higher (45):
ACKR4, ADH5, ALMS1, ALPK3, ATP2A3, AURKA, BAHCC1, BFSP1, BTF3P11, C5, C6orf62, CCL5, CETN3, CHERP, CLCNKB, COPS7B, COX7B, DDX19A, DSC2, EHMT1, ENSA, EPN2, FXR1, GFAP, GH1,
GINS2, HSPH1, IGFBP1, ITGA8, KLHL26, NPEPL1, OR10J1, OXA1L, PKLR, PPP1R14B, PROS1, PSMB10, REEP4, RERGL, RPA1, RREB1, SOX11, SPINK2, TCTN1, XK

Down-regulated or lower (20):
PRAF2, AMDHD2, HUS1, CDK6, SEC63, JPT2, XBP1, SPICE1, CCL18, IFT74, CDH4, ABCB6, TCF3, IPO7, C14orf93, SYK, RFC5, EID1, TMEM267, CCNC
